3hr ajmaline
Rattus norvegicus, Enrichr library TG GATES 2020

Set type: genes differentially expressed in rat or human cells and tissues after a compound
Resource: https://toxico.nibiohn.go.jp/english/

Genes (148):
Aen Akap13 Akap9 Akirin1 Aldh1a7 Anxa3 Arfrp1 Arhgap6 Arid1b Atp1b1 Atp6v1b2 Atxn1l Aurka Bag3 Ccar1 Cdt1 Clca2 Clec4a2 Cmip Cnksr3 Coq10b Cpne8 Crppa Dbn1 Dbr1
Dimt1 Dnajb1 Dnajb6 Dock5 Dtx4 Edrf1 Efna1 Efna5 Eola1 Esrrg Fbxo45 Foxa1 G3bp1 Glod5 GM44505 Gnl3 Gpatch4 Greb1l Heatr1 Herc2 Hexim1 Higd1a Hlcs Ifi27l2a Irgq
Jarid2 Jun Kif13a Kif16b Kin Klf12 Klhl7 Ldlrad4 Lhfpl4 Lims2 Lin7a Lmo7 LOC102555400 Lrp2 Mad1l1 Mad2l1bp Magi3 Mak16 Mis18a Mtmr7 Myc Dtnb Myo1e Myo5b Nav2
Neu2 Nfia Ninj2 Noct Nol8 Nolc1 Nr3c2 Pard3 Pdgfc Pdzrn3 Pfkfb1 Phlpp1 Phospho2 Pigh Pinx1 Plcb4 Plin2 Plxna2 Polr2a Pop1 Ppp3ca Ppp4r2 Pprc1 Psd3 Pus3
Rab22a Ramac Rbm15 Rhbdf1 Riox1 Rrs1 Satb1 Sds Shank2 Slx4ip Sox6 Srgap2 Srsf6 Srxn1 Svil Tcf7l1 Tcf7l2 Them4 Thrb Tirap Tjp2 Traf6 Trio Trmt61a Tsx
Ttc27 Ttc7b Ttpal Tut1 Ube2d1 Ubl4a Veph1 Vps13b Wdr53 Wrn Zfand2a Zfhx3 Zfp189 Zfp212 Zfp407 Zfp612 Zfp639 Zfp672 Zfp84 Zfyve9 Zhx2 Zkscan1 ZMIZ1OS1
